# CPC010 MCF7 6H-BRD-K53423944-10.0

Organism: Homo sapiens
Source: Enrichr library LINCS L1000 Chem Pert
Set type: genes differentially expressed after treatment with a drug or compound
Resource: https://clue.io/

Up-regulated or higher (59):
ACSL1, ACSL5, ADCY1, AGRN, AKIRIN2-AS1, AKR1A1, ALDH3A2, AMPD1, ARMC6, CAPN3, CASP10, CDKN2A, CEP68, CEP76, CLU, COCH, CTRB2, CUL9, ENSA, ERBIN, GRK6, GRM1, HACL2, HBB, HMBS,
HMGA2, HSPG2, HTR3A, HTR5A, IL12A, ITCH, ITGA2B, LDB3, LILRB3, LMX1B, LOC100505650, LOC220594, MIA2, NABP1, NEU2, NFIB, NPAS1, NPR2, NR2E3, NRG1, OR1D2, PLS1, PLXDC1, PTPRC, PVALB,
PVR, SIRT3, SLC66A2, TFDP2, ZC3H7B, ZNF329, ZNF821, ZNF83, ZNF862

Down-regulated or lower (48):
- ACOX1 (acyl-CoA oxidase 1)
- ACRV1 (acrosomal vesicle protein 1)
- ADIPOR2 (adiponectin receptor 2)
- ALDH9A1 (aldehyde dehydrogenase 9 family member A1)
- ALDOA (aldolase, fructose-bisphosphate A)
- ALDOC (aldolase, fructose-bisphosphate C)
- ARAP2 (ArfGAP with RhoGAP domain, ankyrin repeat and PH domain 2)
- ARHGAP11A (Rho GTPase activating protein 11A)
- ARHGAP25 (Rho GTPase activating protein 25)
- CALM1 (calmodulin 1)
- CCNH (cyclin H)
- CD4 (CD4 molecule)
- CD7 (CD7 molecule)
- CEP135 (centrosomal protein 135)
- CHD3 (chromodomain helicase DNA binding protein 3)
- CLEC1B (C-type lectin domain family 1 member B)
- CMKLR1 (chemerin chemokine-like receptor 1)
- CNTNAP2 (contactin associated protein 2)
- COG7 (component of oligomeric golgi complex 7)
- CSTF1 (cleavage stimulation factor subunit 1)
- DNAI1 (dynein axonemal intermediate chain 1)
- DSP (desmoplakin)
- ELAVL1 (ELAV like RNA binding protein 1)
- ELK4 (ETS transcription factor ELK4)
- EPB41L1 (erythrocyte membrane protein band 4.1 like 1)
- EPHA3 (EPH receptor A3)
- ERAP1 (endoplasmic reticulum aminopeptidase 1)
- FASTKD2 (FASTK mitochondrial RNA regulator 2)
- FFAR2 (free fatty acid receptor 2)
- FGFR2 (fibroblast growth factor receptor 2)
- FOS (Fos proto-oncogene, AP-1 transcription factor subunit)
- GATA3 (GATA binding protein 3)
- HFE (homeostatic iron regulator)
- IGFBP3 (insulin like growth factor binding protein 3)
- INTS15 (integrator complex subunit 15)
- JADE2 (jade family PHD finger 2)
- KLF3-AS1 (KLF3 antisense RNA 1)
- NHLRC2 (NHL repeat containing 2)
- PRR15L (proline rich 15 like)
- RAB31 (RAB31, member RAS oncogene family)
- RFC2 (replication factor C subunit 2)
- SUSD4 (sushi domain containing 4)
- TFDP1 (transcription factor Dp-1)
- TSPAN3 (tetraspanin 3)
- UBR5 (ubiquitin protein ligase E3 component n-recognin 5)
- WASHC4 (WASH complex subunit 4)
- YWHAQ (tyrosine 3-monooxygenase/tryptophan 5-monooxygenase activation protein theta)
- ZSCAN2 (zinc finger and SCAN domain containing 2)
